Organism: Homo sapiens
Source: Enrichr library L1000 Kinase and GPCR Perturbations
Set type: genes differentially expressed after knockdown, knockout, mutation or overexpression of the named gene
Resource: https://clue.io/

Up-regulated or higher (300):
AAMDC, AATF, ACTG1, ACTL7A, ACTR3, ADAMTSL4, ADARB1, ADCK2, ADCY1, AFF4, AKAP3, ALX4, ANKFY1, ANKMY1, AP1M2, APOC1, ARGLU1, ART1, ATAD5, ATF7, ATP12A, ATXN3, BAX, BCAR3, BORA,
BTK, C10orf95, C1orf50, CABIN1, CASP1, CCDC186, CCDC87, CCNP, CCR8, CD2AP, CDC14A, CDC34, CDK6, CEACAM5, CENPA, CEP152, CGGBP1, CLIC4, CMKLR2, CNIH1, COA7, COPA, COX10, COX7A1, CRNKL1,
CSNK1G2, CSTA, CTBP1, CTIF, CTNNAL1, CWC25, DCLK2, DCTN4, DDR1-DT, DHODH, DLAT, DNAAF1, DNAJA2, DNAJB14, DOCK6, DRD2, DSTNP2, EDN2, EED, EIF2AK1, EIF3A, EIF3J, EIF4G2, EIF5A, EIF5A2,
ELP3, EPAS1, EPHB3, EVPL, FBXO24, FCGBP, FCGR1A, FER, FH, FLJ20712, FLJ21369, FOSB, FOXB1, FYB1, GABPA, GDNF, GEMIN7, GGA3, GGPS1, GLP2R, GMDS, GNAL, GNB5, GNL3L, GPR161,
GPR68, GREB1L, GSTM2, GTF2F2, GTF3C4, GVINP1, H2AC18, HDAC6, HERC6, HES1, HIC2, HKDC1, HLA-DMA, HMMR, HOXA5, HTR1D, HTR5A, IFT38, IFT56, ILF3, INSL5, IQCE, IREB2, ITGB1, IVD,
KAT2A, KCNC3, KCND1, KCNIP2, KCNK13, KIDINS220, KISS1, KLF17P1, KREMEN2, LIG4, LMTK2, LOC100129361, LOC100130741, LOC100287590, LOC220077, LOC647070, LOC730101, LPCAT4, LRRC1, LRRC36, LSG1, LSM3, LTBP2, MAP3K14, MAP3K4,
MBNL2, MECOM, MGAT5, MINDY2, MISP, MORC4, MRM2, MSH3, MTCH1, MTMR12, MUC3B, MUSK, MYCNOS, MYEF2, MYL5, MZF1, NCSTN, NEUROG1, NFE2L2, NKX2-5, NPHS2, NR2C2, NRIP2, NRP2, NUDT13,
NXT2, OXCT1, OXSR1, P2RX2, PANK2, PCMT1, PCNX1, PDAP1, PDPR, PDS5A, PECAM1, PEX1, PEX3, PGP, PIN1P1, PKD1P1, PLCH1, PLPBP, PMS2P3, POLR2E, POTEKP, PPARA, PPARG, PPM1F, PPP6C,
PRSS23, PSME1, PTBP3, PTPN21, PTPN9, PUDP, PVT1, PWAR5, R3HDM4, RAB40B, RAB7A, RBBP9, RBM12B, RDX, RELA, RFC2, RFPL2, RFWD3, RIBC2, RIN3, RLBP1, RNASET2, RNF170, RNF44, ROCK2,
RPL35A, RPS24, RRAS, RUSC2, RXFP3, SAMD9, SCYL2, SENP3, SERBP1, SFI1, SHH, SIGMAR1, SIK3, SKAP2, SLC12A3, SLC12A4, SLC12A8, SLC18A2, SLC1A4, SLC25A10, SLC25A40, SLC2A1, SLC39A9, SLC3A2, SLC49A3,
SLC4A1, SLC5A4, SLC66A2, SLC8B1, SMARCA4, SNORA21, SPATA1, SPTLC2, SS18, STEAP4, SYNJ1, TBR1, TBX1, TBX5, TCP10L, THEMIS2, THRAP3, TLE5, TMEM185B, TNFRSF1B, TP53, TPCN1, TPRA1, TRIM26, TRIO,
TTC39A, TTI1, TUBA3C, TUSC3, UBE2G2, UBP1, UMPS, UNC5B, VAC14, VEZT, VIPAS39, VPS53, VTN, WIZ, WWC1, XYLT2, YTHDC1, ZC3H14, ZDHHC3, ZFX, ZMAT5, ZNF197, ZNF669, ZNF778, ZSCAN12

Down-regulated or lower (300):
ZNF3 MUC8 EIF2B1 SLCO3A1 MGAT3 TRPC2 SAP18 MAIP1 PGAM2 PDK2 CHRND AVPR1A IRAK4 KLKB1 TMED1 JPH2 UBN1 CALCOCO1 NTN1 NUDT7 PLOD2 CHST11 PIK3R2 CCAR2 PTGDR
ANKRD26 ZNF221 COMMD4 DGAT1 CA5A PCDHA6 DNAJC8 AARSD1 TUBB1 MTA1 GRIN2B MRPS14 DENND1B GRM2 MAPK13 PIK3C2G LOC100131532 IQGAP2 ZDHHC13 ADAMTS7 CYP7B1 NEU3 DHX29 VENTXP1 SYNGR4
SUSD5 UNKL CAPN6 KIR2DS5 ASF1A KDM4A OR7E19P SNCB NET1 CYLD BMX LOC100294145 GFER DCC GH2 PARVB KIAA0509 MRGBP TNP2 EXTL1 PGAM1 PLEKHA6 PIKFYVE HLA-G CLDN14
GCM1 FBXO22 MROH7 TAS2R7 PPIEL RPL5 HMGB1 RNF185 TNK2 MAPRE3 COPS7B ABCG5 MIER2 IGF2BP3 PSMD1 RPS27 SEC22B BTNL2 TCN2 NPBWR2 ARHGEF12 THTPA CKS1B CSRP1 RND3
OPRL1 CENPC ZP2 ODAD2 CYLC1 GPR32 MLLT1 MAGEC3 TFAP2B BEGAIN MR1 SRSF10 KANSL3 TEF MASP1 OCM2 RPL27 TACR1 PPIL2 OBSCN THRB FAM234B KRT18 POLR1HASP MCM3
LEFTY2 CMA1 BCL2 TXNRD1 RAPGEF1 SLC17A7 MRPS10 FABP2 PXN FLJ13224 PRM2 MSR1 ADGRE3 IGSF9B PBOV1 MYO10 NRXN3 PLXDC1 MYNN DIPK2B HNRNPK GLRA1 DPF1 CRYZ SPP2
CTLA4 TACR3 NRDE2 MAS1 TP53AIP1 PDGFB POLR2H BMP8A SLC6A2 CCDC25 MIR622 INTS7 GPR63 CDH13 ZBTB39 ZBP1 TTLL4 PRLR ZFC3H1 INE1 CRHR1 TTC22 PDCD1 CCKAR GUCY1B2
EHHADH NYX GPR25 DICER1 ARID1A GCKR BAZ2A UBAP2L MUM1 GNGT1 CEBPB ADAM20 RBMY2FP NT5DC3 N4BP2L1 EGLN3 TMEM53 TMED7 CD52 AZU1 DKFZP434A062 BARX1 SECISBP2 PCBP2 PHF20L1
KRT37 LOC282997 DPH2 TFIP11 KRT38 CAD PRX GRN GNRHR THUMPD2 HOXB8 RAB30 TRAK2 SLC15A1 C14ORF56 SCAND2P JAK3 SAA3P PPAN MT1M ZHX3 PTGER1 LOC441601 VIM GABARAPL3
SNX1 PSMD2 MICU1 ST8SIA5 USP47 RGN GJA9 KDM5B DUSP13B SPACA9 GHRH GNAT3 PGK2 NPFF CADM3 NPTX2 ADH1A KCNJ9 FOXN1 SARDH FHL2 RNF5 ZNF257 TPT1 DRICH1
CFAP70 ZNF710 FANCL EPN2 SIRT4 CAMK2B ARHGEF6 RABIF RBM12B-AS1 KIAA0408 KRT83 HACD3 ELF2 TTC21B PHKA2 NRIP3 EXO5 LILRP2 UBXN6 HCN2 IL7 SLC3A1 GPAA1 GLI2 MECR
ZBED5 KIR2DL5A MOCS1 SNTG2 ZNF391 MAPK1IP1L RPLP0 RS1 RASGRF1 SPACA1 ATG13 DDX47 ROM1 PHEX OR7C2 PRKACA SMUG1 RGCC EMILIN2 CD33 MPI GCHFR MED27 BPY2 SFSWAP

Gene list: GPR64 knockdown 96h HCC515
